Organism: Mus musculus
Source: Enrichr library Aging Perturbations from GEO
Set type: genes differentially expressed between older and younger samples
Resource: http://www.ncbi.nlm.nih.gov/geo/

Up-regulated or higher (269):
A4galt, Ackr5, Adm, Agbl3, Ahcy, Ak5, Ankrd49, Anxa9, Ap1s3, Apom, Atp1a2, Avpr1a, Batf3, Bche, Best2, Bet1, Bmp2, C10ORF32, C11ORF94, C14ORF2, C2ORF76, C4ORF29, C6ORF211, Ca4, Calhm6,
Capn11, Capza3, Cbr1, Ccl28, Ccl5, Ccnb1, Ccr7, Cd200r1l, Cd59a, Cdo1, Cenpv, Chrm1, Chst9, Cldn2, Cldn9, Col10a1, Col6a1, Colec12, Commd9, Cox7a2, Crhbp, Cryba1, Crybb2, Crygd, Crygs,
Dact1, Dct, Hrh2, Dimt1, Dpm1, Dppa2, Echdc1, Edn1, Ednrb, Elavl2, Epcam, Ermn, Esd, F5, Fabp4, Fbln1, Fbn1, Fbxl9, Fbxo44, Fcrlb, Fermt1, Ffar2, Fgl1, Fmo3, Foxc2,
Fpr1, Gabrg1, Gcsh, Gimap8, Gja1, Gjb5, Gnpnat1, Gpatch4, Gpbar1, Gpr84, Gprc5d, Gpx3, Gria3, Grk4, Gtpbp8, Guca2a, H1f2, H2af-ps2, Has2, Hdhd3, Hibch, Higd1b, HLA-DOA, Hoxc5, Hpgd,
Hs3st2, Htr4, Ifnk, Il22, Il2rg, Il5, Insl6, Ipp, Irx1, Islr, Itln1, Itprip, Kcnj14, KIAA0825, Kif11, Klk8, Krcc1, Krt27, Lbx1, Lgals4, Lgi1, Lias, Lilrb4a, Lipi, Lmcd1,
Lratd1, Ltbp2, M6pr, Macrod2, Mcts1, Mfsd6l, Mme, Mpzl2, Mrfap1, MRGPRX4, Mrpl1, Mrpl22, Mrpl32, Mrto4, Mustn1, Myl4, Nanos2, Nat8b-ps, Ndufaf2, Ndufb3, Neurog3, Nhlrc3, Niban1, Nmur1, Nop10,
Npsr1, Nrn1, Ogn, Optc, Or10g9, Or1l8, OR1S1, Or2at4, Or2d3, OR2L2, OR2Z1, OR3A3, Or4c12, OR4C16, OR4C45, OR4C6, Or4d1, Or4d11, Or4d2, Or52i2, Or52r1, Or5ap2, Or5ar1, Or5as1, Or5c1,
OR5L1, OR5P2, OR5T2, Or6b3, Or6k2, Or6n2, Or6x1, OR7E24, Or8a1, Or9a2, Or9i1, Orai2, Otop1, Oxtr, P2rx2, P2ry10, Pals1, Panx3, Parvg, Pcdha1, Pdcd10, Pde10a, Pde1a, Phyhd1, PIH1D3,
Pir, Plpp2, Pou5f1, Pycard, Rab11b, Ralyl, Ramp1, Rec8, Rfc5, Rnf170, Rnf24, Rpl26, Rpl31, Rps18, Rps27l, Rps7, Rpsa, Rraga, Rwdd2a, Rxfp3, Sco2, Scoc, Septin7, Serpinb6a, Sfrp1,
Sgk2, Slbp, Slc16a12, Slc26a4, Slc39a12, Slc4a4, Slc6a13, Slc7a11, Snrpd1, Sod2, Sp7, Spa17, Stxbp6, Sumo1, TAAR8, Tas2r131, TAS2R14, Tcl1, Tex12, Thbd, Ticam2, Tmco1, Tmem202, Tmem42, Tprkb,
Trim69, Tspan2, Tspan7, Tufm, Tyr, Tyrp1, Ubl4b, UGT1A3, UGT1A4, Usp14, Uts2r, Vbp1, Vcan, Vegfd, Zdhhc20, Zfp322a, Zfp560, Zik1, Zkscan2

Down-regulated or lower (331):
Prtn3, Ptgfr, Pgf, A2m, Ptgir, Rpl14, LOC100505841, Pycr1, Tmem140, Cd300lf, Or52j3, Lrrc18, Pcdhga1, Lypd4, Lrrc2, Epha2, Or52d1, H2ac15, Itpkc, ZNF93, Birc5, OR10A6, Plcz1, Pcolce, Ifne, Or6c70,
Ghrh, Gprc5c, Hpcal1, Trim13, Gstm1, Fam110c, Tk1, Plekhf1, Hoxd13, Cldn17, Csta1, Gip, HIST1H2BO, Tekt3, Hepacam2, Or5m10, Or6c68, Rpl4, OR4C13, Unkl, Anxa13, Cd3d, Ppp1r3a, Cstl1, Or6n1,
Cdc42ep1, C11ORF88, Rab39a, Spp2, Trex2, Nat1, KIR3DL3, Pou3f4, Or51a7, OR51B2, Loxl4, Tlr7, Cyyr1, Chrnb4, Rigi, Taar5, OR5T3, Gpr37l1, Fut1, Epgn, Tnfsf10, Gdf15, Zfpm1, Slfn5, Or56b1,
Ifi44, C12ORF56, Reg3g, Or2a12, Ly9, Vegfc, CYP4F22, Or4d5, Lcn2, Cfh, Triap1, Or5b21, Serping1, C1qtnf3, Cd180, Myl1, Ubqlnl, LOC102723545, Msr1, Gnrh1, Degs2, Asb4, Foxb1, Ccn3, Pglyrp4,
Sh3bp1, Rnf213, Zfp296, Dnajc17, Rin3, Slc25a45, Or6b2, Tyrobp, Hsd17b14, Ccr5, Spsb1, Rnf208, Gpr183, Leap2, Gpr6, Hsd3b2, Mesp1, Morn5, Wdr86, Gpr4, Mgp, Hormad1, Hs3st3a1, Afm, Mrgprd,
Slamf6, Or8d1, Igfbp1, Pla2g1b, Trps1, Ccl4, Sparc, Or1n1, OR7G2, Hoxd3, ZNF705A, P2ry6, Or8d4, Bmp10, OR5AK2, Jazf1, Or5b12, Or51b4, Gal3st2, Abra, Or2a25, Actrt1, Lhfpl1, Map6d1, Pcdh12,
Ptgdr, Il22ra2, Htra3, Or6c74, Slfnl1, Itgam, Adam20, Foxl2, Mrpl27, Aplnr, Fut2, C4ORF32, OR2T4, Ang, Fblim1, Dnajc22, Arg1, Mnd1, Psmc3ip, Tas2r139, Kcnj1, Acp1, Or4k15, Cdk5rap1, Duoxa1,
Gfral, Ugt2b5, S100a6, Npl, S100a4, Ffar1, Or51i2, HLA-DMB, Akr1b10, Gsc, Tubb6, Nr0b1, Stra8, Uxt, Capg, Timd4, Ifit3, Hmox1, Or2l13, Tubb2b, Gjd3, KIAA0101, Or1q1, Col24a1, Aipl1,
Rag1, OR12D3, Selenok, Ca9, Hnf1a, Fabp5, OR8H2, Cetn1, GZMH, Dolk, Nr2e3, Fcer1g, Tmprss12, Cdc25b, Or51g2, Svbp, Stard6, Il17c, Gadd45a, Cd68, Hoxa6, Or11h6, Or6c75, Akap12, Col15a1,
Or11h4, Cxcl2, Heg1, Gbp4, Ncoa1, Mapkapk3, Cdkn1a, Atp6v0e, C2ORF71, Actbl2, Cysltr1, Bid, Grb2, Aim2, Il1a, Ubd, C1ORF54, Or4f15, Arl9, Apoo, Slc25a41, Cd5l, Or52n2, Tlr1, Cnnm4,
Lalba, SERPINB3, Gphb5, Etnk2, Mrgprx2, Gpr18, Rsad2, Rrs1, Phlda3, ZNF7, Fxyd3, Prg3, Apln, Il36b, Fgl2, Acadm, Or3a1, Serpina5, Calml3, Gfap, Sgcg, Sfrp2, Slc26a3, Ucn3, MAGEA11,
Uck2, Retnlb, Map3k8, Tbc1d8b, Bcdin3d, Tlr2, Slc7a3, Rhebl1, Rbpj, OR7C2, Grpr, Irf5, OR14C36, Timp1, Fbxl7, Dppa4, Hus1b, Capsl, Egr3, Or1b1, Ehd4, Ifnb1, Cxcl17, Crh, Adgrg6,
Or2c1, ZNF443, Or5d18, Adipoq, Spink1, Efhb, Efcab9, Clec14a, C1qa, Irf9, Arhgap15, Lpin3, Krt73, Spink7, Or1a1, Hoxc6, Tdg, Asb12, Dbf4, Asns, Usp27x, Ndufa7, Htr6, Lrrc8c, Zscan5b,
Hspb6, Or4a15, Dsg1a, Tgm2, Or13a1

Set: Mouse retina 4 months vs 6 months GSE33674 aging:303
Study: GSE33674
